Gene list: PABPC1
Species: Homo sapiens
Database: Harmonizome dataset CM4AI KOLF21J CRISPRi Gene Perturbation Atlas
Description: poly(A) binding protein, cytoplasmic 1. This gene encodes a poly(A) binding protein. The protein shuttles between the nucleus and cytoplasm and binds to the 3' poly(A) tail of eukaryotic messenger RNAs via RNA-recognition motifs. The binding of this protein to poly(A) promotes ribosome recruitment and translation initiation; it is also required for poly(A) shortening which is the first step in mRNA decay. The gene is part of a small gene family including three protein-coding genes and several pseudogenes.[provided by RefSeq, Aug 2010] (NCBI Entrez Gene Database, 26986)
Set type: gene perturbation
Association: gene-gene perturbation associations by differential expression of gene A following perturbation of gene B
Measurement: gene expression by RNA-seq

Increased expression (305):
SHOX2 RERGL NOD2 LTB ALDH3B1 DUSP2 MGAM KLK11 PRRC2A C2orf72 FRAT1 STYK1 MS4A13 TAS2R19 ARHGAP15 MYLIP SLC37A2 CNGA1 SGK2 SPON2 S1PR1 OR14A16 SENP2 TMPRSS5 TBX22
ATP5MGL TAOK3 MEIS1 ABCC9 BRINP2 SLC49A3 KLHL20 SIDT1 GIPC3 SCNN1D SLC35D3 FHIT ESR2 SERPINI2 SPATS2L SCN9A LEPR SOX4 RAB10 CDK1 E2F3 VSNL1 WAC PPP1R14A GTF2H1
CENPH ZBTB44 IQGAP1 SETD2 CRIM1 TJP2 VSTM4 NTMT2 SIRPB1 ADTRP LILRA4 GFAP UCP1 ZBTB42 EHBP1 EGFLAM LURAP1L PDZD9 FAM90A1 PLEKHG1 ZNF281 COL20A1 ARHGAP35 KCNJ4 AADACL4
TMEM100 NAPSA FAM167A NPPC SLC46A2 CD19 CD160 SLC16A12 TRIM17 FGL2 TSGA13 HPCAL4 UGT1A1 SYNPO2L SSTR1 PKP3 ELMO3 ADAMTS6 FOXA1 COLEC10 SACK1A CRB1 TMPRSS11A LOC124906010 CEACAM8
C20orf202 TMPRSS6 ADAMTSL4-AS2 IFIT1B XKR4 GCSAM MAGIX FAM228A SLC41A2 NPIPB7 GDF6 DUSP8 ALX3 GREP1 CHCT1 DEFB131B VXN TAFA3 ANGPTL8 H3-5 CEMIP2 GOLGA6L7 RAG1 ROPN1L OPRM1
PABPC1L2A CDC50A SOCS3 CBLN3 MEOX2 CIMIP4 OR6C4 CCDC17 PCDHA7 ZNF436 SLC22A10 NTRK1 LOX FOXL1 MYT1L TVP23C ICE1 PPM1A CLEC17A RGS21 SH2B1 CELA2A S100G CDK5R2 ARMS2
DNMBP PRR18 KCNT1 GSTCD TMPRSS11F MANSC4 SOX30 ACKR2 KIF4B ZMYND15 LYSMD3 LRRC36 LRRC43 SLA2 BRDT DNAH17 CEBPE CLDN34 CST1 ACKR3 RGR PSORS1C1 CDCP2 PLA2G1B TMEM215
GPRC5D MMP19 ANXA1 GLRA1 MAVS CD8A LRRC74B GSK3A ZNF534 EBLN1 UBL7 SPEF1 OCM CFAP61 NT5DC4 RABGEF1 DLX2 DAPL1 NOBOX ADGRL3 ABI3 TTC22 TDG SVOP KLK15
BCO1 SYNE3 ANKRD66 CYP2A6 DUOX2 F2RL3 TRADD TREH CDH10 SSR4 HUS1B PCDHGA2 OR2L3 ITGAD CRYGB MYO1E C11orf87 GALR3 GPR101 CPLX1 SP6 GYPB MPP4 TRPV5 SULT6B1
NPIPA7 GNAL PTK6 ATOH1 FBXL18 PLK3 LRRC10B ADAMTSL5 SSTR5 TNFSF4 LVRN GPR179 TPPP PCDHGA12 NNT DSPP ANKRD30A LRRIQ4 OR6B1 TNC MS4A12 ASCL5 NLRP7 EXOC2 GAD1
CFAP53 CX3CL1 FAM9C NSMAF TTC7A EDNRA SCAF4 SUPV3L1 STARD4 ZNF169 ERBB3 NHLRC3 PATJ PTPRZ1 SLC15A3 REL UTRN TGFBRAP1 GRIA4 TIMM23B TSKU FNIP2 NEK1 TADA2A SRRM3
FAM78A ACTA1 HEY1 PREX1 ARMH3 ADIPOR2 TNKS USP15 GPC2 ACAT1 ZDHHC22 EEF1AKMT2 CHD2 LAPTM4B GPR158 RAF1 LARP7 RBL2 RCHY1 PLPP3 RING1 DBNL ZIM3 NARF TANC2
LARP1B LRRC4C SP8 PEX13 LCORL

Decreased expression (217):
PABPC1, ITGA9, NOTCH2NLA, TNFSF12, CYBC1, PPID, RPS25, FTH1, RPL7, CFL1, ANKRD42, RPS24, EIF5A, RPL17, LYRM4, TOMM6, SLC4A11, UQCR11, ZNF688, TOMM5, RPS19BP1, ATP5MC3, ATP5MC2, ARHGAP22, HPS4,
ARPC4, RPS2, USP35, CCNP, POLR1B, LYSMD1, UQCRHL, H2AC21, BTBD6, SERF2, FRMD1, KCNG1, ZDHHC8, ZNF599, ZFP28, PTGES3, KPNB1, ATP5PO, WDR31, NUDT8, ZFP69, TIE1, TXNDC12, TIMM13, ATP5MJ,
KCNA3, KLF11, MAPDA, RPS3, MTUS2, TRAPPC6A, ARRDC2, SLC39A4, COA3, RPS10, H2BC12, GYPE, YBX3, FANCD2, MICOS10, SERPINI1, RELT, A1BG, PANX2, GAPDHS, PCGF1, PRADC1, GPAT3, NPY5R, WSCD2,
LSM5, ITGAE, POLA1, ADRB2, PCDHB3, MYRF, SRD5A3, STMP1, EEF2, SLIRP, PCSK9, NME2, SPATA16, NCOR1, PTGES3L, TRIM3, OLIG1, ASB18, BRINP3, C1R, CPM, ADAM29, PADI1, LAMTOR1, STX1A,
UQCRQ, CIAO1, DKKL1, STAC2, RPS27A, CARD6, NUTF2, GHDC, KMO, RPL22, SNAPIN, MRPS21, ACE, UBL5, AZU1, WDR25, HPS6, RPL21, NDUFB7, PGD, MYO5B, POGZ, PPP2R1A, BAHCC1, GRIN2C,
ZNF620, GRK7, IRX3, CSP2, HSBP1, STX3, FKBP3, BEST1, PROX1, NME7, SMCO2, NDUFAF8, CLDN19, RPS3A, PRDX6, TMA7, HDGF, IQANK1, CYP39A1, H4C9, SLC35A2, HSP90AA1, TMEM116, LRP2, SCUBE1,
EIF4E2, MVK, GTF2H3, EIF3J, NDUFB1, RNF180, MRPL41, DHX35, TMBIM6, CNP, PRDX1, ERCC8, RTL6, CERS1, NAIP, NFRKB, ADISSP, P2RX5, EXOSC9, EVC2, APOBEC2, MX1, ICAM3, KPTN, SPINK8,
SPECC1L, FNTA, SET, TMEM14C, INTS14, CHEK1, RPS15, EIF4EBP2, GDI2, CCDC71, TPM3, MRPL35, SRP14, PDCD4, P3H1, TXN2, RPS9, FAM110A, RSKR, INTS3, TMEM170B, PA2G4, GAPVD1, PM20D2, LSM4,
YME1L1, UBE2D1, NEMP1, SENP6, FTL, HMGN1, ZFPL1, MRFAP1L1, PARVB, HMGA1, SYN3, ZNF333, TIMP3, ADCY3, ACAA2, PHYKPL, MIS12
